Genes Up-Regulated In HD Grade 4 Markers In Human Caudate Nucleus (HG-U133A) GSE3790
Mus musculus, Enrichr library HDSigDB Mouse 2021

Study: GSE3790
Set type: gene signatures collected for Huntington's disease research
Resource: https://www.hdinhd.org/

Genes (378):
Abcb7, Acacb, Acox1, Acsbg1, Adamtsl3, Adcy2, Add3, Adgra3, Aebp1, Aff1, Ago1, Agt, Ahcyl1, Ahcyl2, Ahnak, Akt3, Aldh6a1, Aldh9a1, Angpt1, Ankhd1, Antkmt, Anxa3, Ap1s2, Aqp4, Arfip1,
Arhgef6, Arl4a, Arrb1, Ascl1, Atp1a2, Atp2b4, Atraid, Azgp1, Bag5, Bbx, Bcl10, Bcl2, Bclaf1, Bdh2, Blvra, Bmp7, Bmpr1a, Cald1, Calml4, Camk2g, Capn2, Cast, Cby1, Ccdc59, Ccdc88a,
Ccdc93, Cdc42se1, Cdh2, Cdk2ap1rt, Cebpz, Cep350, Ckap4, Clcn3, Clns1a, Cmc4, Coa4, Cpq, Cpt2, Crb1, Cryl1, Csgalnact1, Csrp1, Csrp2, Cth, Ctnnb1, Ctsf, Cyp39a1, Dag1, Dazap2, Dbi,
Ddah2, Ddr1, Ddx17, Dhcr7, Eaf2, Eci1, Eed, Eef1d, Efcab14, Ehbp1, Eif4ebp3, Eif5b, Emid1, Emx2, Endod1, Endou, Erlin2, Exosc8, Ezr, F2rl1, Fads1, Fahd2a, Fam13a, Farp1, Fat1,
Fermt2, Fgfr3, Folr1, Foxo1, Fxr1, Fxyd1, Glud1, Glyr1, Gmnn, Gmpr, Golim4, Golm1, Gpm6b, Gpr17, Gramd1c, Grk3, Hadhb, Haus7, Hbp1, Hdac1, Heph, Hnrnpd, Hnrnph1, Hnrnpr, Hsbp1,
Hsdl2, Hspb8, Hyi, Id2, Id4, Igsf1, Il17rb, Il20ra, Il6st, Insr, Itgb5, Itpr2, Jade1, Kank1, Kank2, Kcnj8, Kcnn2, Kdm5a, Kdsr, Klhl24, Kmt2a, Kpnb1, Krr1, Lama4, Lbhd1,
Leprot, Lgals1, Lgr4, Lpar4, Lsm6, Ltbp1, Luc7l2, Luc7l3, Magi2, Mapre1, Marchf8, Marcks, Mat2a, Max, Mcur1, Mgat4c, Mmut, Moxd1, Mroh7, Mrpl20, Mrps14, Msx1, Mt3, Mtcp1, Mtif2,
Mtmr3, Mxi1, Mybl1, Mylk, Myo10, Myo6, Myot, Myrip, Myzap, Nab1, Nacc2, Ndp, Nebl, Nek1, Nemp1, Net1, Nfat5, Nfib, Ninj1, Nipbl, Nktr, Nop53, Notch2, Npas3, Nsfl1c,
Ntm, Nucks1, Nup43, Nutf2, Orai3, Osbpl11, Osbpl3, Pah, Paics, Pak2, Palb2, Pard3, Patz1, Pax6, Pbxip1, Pcdh9, Pcsk5, Pcyox1, Pdcd4, Pde4dip, Pdlim2, Pdlim5, Pfdn5, Pgam2, Pgm1,
Phactr2, Phf20, Phgdh, Phip, Phkb, Pik3ip1, Pik3r1, Pla2g5, Plce1, Plch1, Plin1, Plpp3, Pmp2, Pmvk, Pnisr, Pola1, Polr2m, Pon2, Pon3, Pou2f1, Ppfia1, Ppig, Ppp1r3d, Ppp2r5c, Prcp,
Prdx1, Prdx6, Prkd3, Prkx, Prpf40a, Ptma, Pttg1ip, Rab13, Rab14, Rab29, Rab31, Ralbp1, Ramp1, Rapgef3, Rasl12, Rassf4, Rbl2, Rbpms, Recql, Rgr, Rhobtb3, Rhoc, Rin2, Rmi1, Rnase4,
Rnf19a, Ro60, Rpl27a, Rpl5, Rplp1rt, Rps23, Rps4x, Rufy1, Rwdd1, Rwdd3, Ryk, Sap18, Sart3, Scaf11, Scaf8, Sdc4, Sdr39u1, Sec14l2, Sec22b, Sec62, Sephs1, Septin6, Serbp1, Serpine2, Sertad3,
Sf1, Sgpl1, Sh3bgr, Sirt1, Slc22a5, Slc25a36, Slc44a1, Smad5, Smim7, Sned1, Snx5, Snx7, Son, Sord, Sorl1, Sox5, Spag9, Spcs2, Spon1, Srp72, Srpx, Sspn, St13, St7, Stag1,
Stag2, Stk3, Stk38, Stx8, Suclg2, Sumo2, Sumo3, Suz12, Syf2, Sync, Syncrip, Syt17, Taf1b, Tasor, Tax1bp3, Tcea1, Tcf4, Tcf7, Tcf7l2, Tdg, Thap7, Thoc2l, Thumpd1, Tmbim6, Tmed1,
Tmem47, Tnik, Tnpo1, Tob2, Tox4, Tra2a, Trps1, Tsn, Tst, Ttc4, Tug1, U2af1, Ubxn7, Ung, Usp1, Usp8, Vamp5, Vcan, Vezf1, Vstm4, Washc4, Wdr43, Wwox, Zbtb20, Zbtb5,
Zeb1, Zfand5, Znhit6
